# CPC017 PHH 24H-leflunomide-10.0

Organism: Homo sapiens
Source: Enrichr library LINCS L1000 Chem Pert
Set type: genes differentially expressed after treatment with a drug or compound
Resource: https://clue.io/

Up-regulated or higher (65):
- ABCA4 (ATP binding cassette subfamily A member 4)
- ADCK2 (aarF domain containing kinase 2)
- ADCY2 (adenylate cyclase 2)
- AKIRIN2-AS1
- AKR1A1 (aldo-keto reductase family 1 member A1)
- ALPG (alkaline phosphatase, germ cell)
- ALPK3 (alpha kinase 3)
- AMACR (alpha-methylacyl-CoA racemase)
- ATP2A3 (ATPase sarcoplasmic/endoplasmic reticulum Ca2+ transporting 3)
- ATP6V0C (ATPase H+ transporting V0 subunit c)
- BIN3-IT1 (BIN3 intronic transcript 1)
- BLM (BLM RecQ like helicase)
- BMAL1 (basic helix-loop-helix ARNT like 1)
- BRCA2 (BRCA2 DNA repair associated)
- CD8B (CD8 subunit beta)
- COL4A1 (collagen type IV alpha 1 chain)
- COPZ2 (coat protein complex I subunit zeta 2)
- DKC1 (dyskerin pseudouridine synthase 1)
- DPF2 (double PHD fingers 2)
- DUSP1 (dual specificity phosphatase 1)
- DYNC2H1 (dynein cytoplasmic 2 heavy chain 1)
- EPS8 (EGFR pathway substrate 8, signaling adaptor)
- FAM234B (family with sequence similarity 234 member B)
- GAPDH (glyceraldehyde-3-phosphate dehydrogenase)
- GM2A (ganglioside GM2 activator)
- GPRASP3 (G protein-coupled receptor associated sorting protein family member 3)
- INPP1 (inositol polyphosphate-1-phosphatase)
- ITGB3 (integrin subunit beta 3)
- KAT7 (lysine acetyltransferase 7)
- KCNQ2 (potassium voltage-gated channel subfamily Q member 2)
- KHDC4 (KH domain containing 4, pre-mRNA splicing factor)
- KHDRBS3 (KH RNA binding domain containing, signal transduction associated 3)
- KIF22 (kinesin family member 22)
- KIRREL1 (kirre like nephrin family adhesion molecule 1)
- KRIT1 (KRIT1 ankyrin repeat containing)
- L1CAM (L1 cell adhesion molecule)
- LMX1B (LIM homeobox transcription factor 1 beta)
- LOX (lysyl oxidase)
- MARCKS (myristoylated alanine rich protein kinase C substrate)
- MAU2 (MAU2 sister chromatid cohesion factor)
- MBNL1 (muscleblind like splicing regulator 1)
- NFIB (nuclear factor I B)
- NOS2 (nitric oxide synthase 2)
- NPBWR2 (neuropeptides B and W receptor 2)
- NR2F6 (nuclear receptor subfamily 2 group F member 6)
- OR7C1 (olfactory receptor family 7 subfamily C member 1)
- PARP2 (poly(ADP-ribose) polymerase 2)
- PMP22 (peripheral myelin protein 22)
- PMPCA (peptidase, mitochondrial processing subunit alpha)
- PNKP (polynucleotide kinase 3'-phosphatase)
- PNLIPRP2 (pancreatic lipase related protein 2 (gene/pseudogene))
- PRY (PTPN13 like Y-linked)
- PTPN21 (protein tyrosine phosphatase non-receptor type 21)
- QKI (QKI, KH domain containing RNA binding)
- RARB (retinoic acid receptor beta)
- RB1 (RB transcriptional corepressor 1)
- SEC63 (SEC63 protein translocation regulator)
- SLC11A2 (solute carrier family 11 member 2)
- ST3GAL6 (ST3 beta-galactoside alpha-2,3-sialyltransferase 6)
- SULT1E1 (sulfotransferase family 1E member 1)
- TGM2 (transglutaminase 2)
- THAP11 (THAP domain containing 11)
- VPS26C (VPS26 endosomal protein sorting factor C)
- WNT7A (Wnt family member 7A)
- WSB2 (WD repeat and SOCS box containing 2)

Down-regulated or lower (54):
CLEC1B CYP1A2 DNAI2 RACK1 COPE DCP1A CASP2 B4GALT4 NR2C2 KCNMA1 ALDH9A1 STK10 L1CAM ZNF329 MAP2K2 CALU CD40 DHRS2 IDH2 BDH2 CDC14B NALF2 APOBEC3B MIIP CDT1
MTMR7 HUS1 ALDOA GYPA CCDC33 TNFAIP8 AAK1 IFT81 NR2E1 NFIL3 DCAF6 CETN1 CEBPZ BEX4 RAB11B CCDC40 ESR1 YRDC RBPMS DDX31 PLEKHH3 NRSN2 LOC220594 PPP1R16B TMEM132A
HLA-DRA CCL17 APOBEC3A IFNA2
